PGR SIRNA HESC HUMAN GSE94036 RNASEQ DOWN
Homo sapiens, ChEA3 benchmark signatures

Content: genes that go down after a single transcription factor is knocked out, knocked down or overexpressed (GEO study)

Genes (406):
ADAM12, TTYH3, NR2F1, PTPN14, RPL4, MGAT5, SETD7, TMSB4X, PAPPA, PARVA, SMARCE1, PIK3R3, PCBP2, PTGFRN, ASAP1, TRAM2, RAB1B, CCNG1, ZNF664, THBS2, VCL, BLTP1, WDFY3, PDLIM1, C1R,
CLIC4, TPT1, RAB6A, ITGB1, RPL3, FGF7, NEO1, SRRM2, NDST1, TWF1, CDC42EP3, POSTN, MOXD1, ARHGEF17, HDGF, APLP2, PHTF2, TAGLN, MYH10, TMEM119, COL6A1, CD44, PRELP, HNRNPH1, UACA,
CAVIN1, MARCKSL1, TPM1, MED13, ITGA6, TIA1, RERE, LTBP2, NUCKS1, ADAM10, CNOT1, LPP, SPTAN1, SLC6A6, PTPRS, TAOK1, RND3, CXCL12, F2RL2, ACTB, DAZAP2, COL12A1, DYNC1H1, TIMP2, ACTG1,
GSN, STAT1, TUBA1B, DDX17, TP53INP1, YAP1, MSN, FLNB, ANXA2, RECK, NFAT5, F2R, PLEC, RPL15, MAN1A2, COL6A3, TCF7L2, HSPB1, ELOVL5, UBC, MAP4K4, TXNIP, FAP, EIF3L, JAZF1,
SEPTIN11, EIF4G2, SOCS5, ITGAV, ADAMTS5, VIM, IPO7, ACTR3, NONO, CHD3, DDX6, ARHGEF12, MATR3, SMG1, BNC2, MYLK, APOL6, ADAR, PTPRK, CHD4, RHOBTB3, SEPTIN9, ARL15, PABPC1, CEP170,
PALLD, RCN1, POLR2A, SFRP1, CEMIP, RNF213, DBN1, MRC2, FN1, GANAB, NOTCH2, ATP2A2, GJA1, MXRA5, FARP1, TRIM22, PPP1R12B, WSB1, AKAP12, CORO1C, PLPP1, PGR, SPARC, ACTR2, NREP,
TGFBI, ZKSCAN1, AHNAK, C1S, ADH5, PKM, HNRNPUL1, CHRM2, MKI67, COL6A2, CALM1, KANK2, ITPRID2, MYO1D, TGFBR2, RAB3B, ST13, ARMC9, SPOCK1, CCDC14, EIF3E, HTR2B, HOMER2, PAMR1, MACF1,
MCL1, PDE5A, CNOT7, GNAS, APP, KDELR1, MYH9, LOXL4, LGALS1, CSNK2A2, KIF13A, ELL2, NID1, FOXP1, COL4A2, NPM1, ASH1L, HNRNPK, MPRIP, SMIM29, CACNA1H, PIK3R1, COL8A1, RIPOR2, DAB2,
USP53, NUMA1, CALM2, CDH11, RNF11, SULF1, CDH13, ARID5B, ZNF532, FSTL1, MT-CO1, UBE2H, MMP11, VAT1L, RNF150, CLDN11, FILIP1L, SEPTIN6, MYOF, CFL1, ADGRA2, PSD3, SOX4, PTPN13, HLA-A,
TTC3, ZNF106, GPNMB, MAP4, PTPRG, S1PR3, ATRX, ITGA11, NR2F2, GBP2, ABCA1, PRRC2A, RBMS2, SEL1L, CTNND1, PBX1, SYNJ2, EIF4B, EEF1A1, PTMA, YBX1, PCOLCE, PRRC2B, IGFBP5, MTCL1,
KIRREL1, SYNPO2, CAV1, TPM4, TMED10, YWHAZ, VSTM4, TMEM123, SPON2, TGOLN2, PCDH18, GNAQ, CCND1, DDR2, DSEL, HUWE1, TNXB, RPLP0, FRMD6, TRIP12, OLFML2A, ADM, LAPTM4A, RPS25, GREM1,
RBM3, EIF6, PRRX1, IRAG1, FAT1, TNPO1, MTRNR2L12, YWHAQ, NCOR1, TOP2B, BRD2, PALM2AKAP2, DCTN5, CTDSP2, ECE1, RBMX, KTN1, ZMAT3, ALDH1A1, PCYOX1, LMO7, TNC, CRIM1, RHOQ, NF1,
LMNA, HSPA8, FADS2, ACTN4, DDAH1, PEAK1, HEG1, HECTD1, NFE2L2, USP34, TNFRSF19, IGF1R, SYNCRIP, DPYSL3, MYO1B, TUBB2A, CNN2, H3-3A, GTF2IP4, NRP1, SLC7A14, CAPN2, A2M, PDE4DIP, FLNC,
IL6ST, CPNE3, MAP1B, KAT6B, ANGPTL2, CALU, CSNK1A1, SMAD3, CSDE1, LRP10, DRAM1, SREBF2, VGLL3, FLNA, LIMA1, MAN1A1, PBXIP1, PMEPA1, SACS, RAI14, DST, PRPF8, DYNC1LI2, BMPR2, GASK1B,
PTMS, FOXN3, TLN1, CCDC80, ZBTB4, GNAI2, STMN1, TEAD1, HNRNPC, TUBA1A, HSPG2, AEBP1, HMGA1, SF3B1, HNRNPA1, AGRN, ZBTB20, PCDH10, TXNRD1, THBS1, GNPTAB, MEST, KMT2A, GTF2I, ENAH,
CTNNA1, CBX5, RBFOX2, CLTC, TPM2, ATP2B1, USP22, FERMT2, GBP4, LAMB1, PXDN, FNDC3B, ANXA1, KPNB1, HMGB1, ASPH, UHMK1, KRT19, H3-3B, OSR2, NBPF14, DSTN, UTRN, TRAM1, AMOTL2,
PDIA3, CAPRIN1, TNS3, LASP1, MARCKS, COL1A2
